# SCYL3 knockdown 96h A375

Organism: Homo sapiens
Source: Enrichr library L1000 Kinase and GPCR Perturbations
Set type: genes differentially expressed after knockdown, knockout, mutation or overexpression of the named gene
Resource: https://clue.io/

Up-regulated or higher (300):
ABCC9, ADAMTS6, AKT1, ANKS1B, ANP32A-IT1, APOBR, ARHGEF7, ASMT, ATF7IP, ATP1B4, ATXN7L1, AVPR1A, BCL2L10, BECN1, C10orf95, C14ORF56, C5AR2, CACNA1B, CARD10, CASR, CCDC121, CCDC30, CCDC40, CCDC82, CD2BP2,
CD40, CDH20, CEP290, CFL1, CHRNA4, CLSPN, CLUL1, CMTR1, CNGB1, CNTNAP3B, COL11A1, COQ8B, COX10, CRACDL, CREBBP, CRHR2, CROCCP3, CRX, CRYGC, CSNK1G1, CYSLTR1, CYTH1, DCAF13, DDR1-DT, DGKQ,
DKFZP547G183, DMC1, DNAAF8, DNAJC28, DNAJC4, DOC2B, DOCK5, DOCK6, DRD3, DUSP21, DYM, DYRK1A, E4F1, EDN3, ELL, EML2, ENTPD2, EPB41L4A-DT, EPCAM, ETV2, EXD3, EXOC6B, F2RL3, FAAP24, FAM182B,
FARS2, FASTKD4, FBXL15, FBXL18, FBXW10B, FCGR1A, FGFR2, FLJ11292, FLJ13224, FLJ21369, FOXD2, FOXP3, FRAS1, GALK2, GARNL3, GIGYF2, GLI2, GLRA1, GNAT2, GNL3L, GNRHR, GOLGB1, GP6, GPR132, GPR135,
GPR32, GRIN2C, GRM1, GSTA3, GSTM4, GUCY2F, H2AC15, H4C7, HCG4, HCRT, HEXA-AS1, HIC1, HOXB8, HSD17B14, HUWE1, ID2B, IFNA2, IFNA5, IFNA6, IGHA1, IL24, INVS, IQCK, KCNB2, KCNC2,
KCND3, KCNQ4, KIAA1661, KIRREL1, KLF13, KNL1, KRT19P2, KRT84, KRTAP1-3, KRTAP2-4, L3MBTL1, LAMA1, LARGE1, LBX1, LMO1, LOC100093698, LOC100287590, LOC100506162, LOC389906, LRRC1, MAGIX, MAL, MAP2K5, MAP2K7, MAST2,
MAU2, MBTD1, MCM3AP, MEF2D, MKRN3, MLLT1, MLNR, MOCS1, MOGAT2, MROH9, MTRF1L, MYF5, MYO7B, MYT1, NAGLU, NBR2, NCOA3, NEU2, NEURL1, NEUROG3, NHERF2, NIN, NIT1, NKX3-2, NOP14-AS1,
NPHS1, NPIPB3, NR2E3, NRDE2, OR2J2, OR3A1, OR7E87P, OSBPL7, P2RX2, PAX4, PCDH11Y, PCDHA6, PCDHB17P, PCDHB8, PCDHGA11, PCDHGA3, PCDHGB5, PCDHGB6, PDGFB, PIWIL1, PKD1, PKD1L1-AS1, PLA2R1, PLSCR2, POFUT2,
POU4F3, PPARA, PPARD, PPIA, PPP1R37, PPY2P, PRDM10, PRDM8, PRKX, PRLH, PRLR, PRX, PSEN2, PTK2B, PTPN1, PTPN21, PTPRS, RAB40AL, RAB9BP1, RAD21L1, RAD52, RALGAPA1, RAPSN, RBPJL, REPS1,
RHBDL1, RPL30, RPS13, RPS15, RPS23, RPS2P45, RPS6KB1, RREB1, SACK1E, SCAI, SCAND2P, SCIN, SERGEF, SH3BP2, SHANK1, SIX5, SIX6, SLC2A4, SLC34A1, SLC4A5, SLC5A12, SMAD6, SMG7-AS1, SOCS1, SOX18,
SP100, SP3P, SPOCK3, SPTLC3, STAP2, SUPT7L, SYT5, TACR1, TAS2R13, TAS2R16, TAS2R4, TAS2R9, TBC1D29P, TBR1, TBX4, TECTA, TEP1, TLL1, TNFRSF4, TNIP2, TONSL, TPT1, TRAPPC9, TREH, TSR3,
TTC38, TUBG2, UBXN1, UNC93A, USH2A, USP34, VEZT, VN1R1, VSX1, WRNIP1, XCR1, XPNPEP3, ZBP1, ZBTB7C, ZMIZ2, ZNF174, ZNF205-AS1, ZNF224, ZNF235, ZNF343, ZNF345, ZNF362, ZNF44, ZNF440, ZNF460

Down-regulated or lower (300):
NIPSNAP1, HTR1D, AURKC, WDR48, NR6A1, MRPS7, CDK10, PBRM1, TRHR, TEX13B, CRYBB2, IL5RA, INSL6, KLRA1P, PADI1, CYLC1, PPP3CB, FANCA, PHF24, KCNJ9, PIK3R3, SYNGR4, SLC39A9, PRKACG, MBTPS1,
CEP85, OR1F1, CST8, FGF6, PRAMEF12, LOC100131825, KCNA10, PADI4, ADAM20, GUCA1B, WNT10B, NUP88, UTS2, RGSL1, IL21, KIF2C, HOXA4, MUC8, ATXN8OS, LBR, ZCCHC4, SLC8A2, ATOSB, MELK, GLRA2,
ZDHHC3, RSU1, BRD8, GEMIN7, IRS4, ZNF550, TUB, LOC100506571, GJB4, ANKLE2, NPAP1, DLK2, HR44, LOC729799, NEMP1, HTR3B, ZNF3, CATSPERG, ARR3, BRS3, BUB1, C1orf159, NUP188, KLHL20, MYO19,
TACR3, RFC1, DHX34, PPP6R3, SCN10A, OR7E19P, NOL10, IFNA21, MTHFD2, PHF2, GBX1, DGCR11, KLF15, LILRA5, TMCO1, PRDM16, GET1, ATG10, ADAM5, ASIC2, ZNF639, TRAFD1, MRPS16, HOXC5, HDAC6,
LIMD1, EPB41L2, PPP2R2D, GRM8, LOC100505870, PARP1, ZCCHC14, DDX54, CROCC, TRIM10, KLRG1, CHAT, IL1RAPL2, CYB561D2, PARPBP, NOS1, CLCN1, OR2F1, TRIM48, KRT37, TOM1L2, SLC9D1, RAD54L2, TAAR5, DEPDC1,
APPL1, FRMD1, GPR107, CINP, ATMIN, ACKR2, SENP3, CLTA, NKX2-5, PLCB2, PLA2G3, GALR3, ELL2, RMND5B, GRK6, ADARB2, KIR2DL3, ACLY, KIF25-AS1, SLC13A4, DDX23, NEK2, CRHR1, LRRC36, PACC1,
DXO, CYP2A7P1, SLC25A10, VAPB, OPRK1, KRT38, RPS3A, NCR1, CAMSAP1, RPL32, GABRQ, COMMD4, CHRM4, IFT122, ZNRF4, PRAMEF10, DNAJB12, ARIH2, DDX46, ABRAXAS2, FGF23, NFX1, CREBZF, GHITM, DCAF15,
ART1, RPL14, PRY, CDC25C, RPA1, NFATC1, OR1D2, PDE6G, CCKAR, GJD2, GRIP2, DNM1, CEACAM3, HMMR, SBF1, PPIE, AURKA, MYO9A, GJA9, SPDL1, OR2B6, NCR2, ZNF710, PTTG3P, ARF4,
RPS19, RPS10, OR2S2, APOL5, ING3, CRKL, PPP2R1B, RS1, OR6A2, SCCPDH, EPM2A, GNAT3, MAGEC2, CRYGA, KIAA0509, NDST2, FASN, CEP43, SYN3, KIR2DS1, MFAP3, TCF3, ADGRF1, SCMH1, SKIC3,
TMEM222, GABRR2, CACNG4, PRKAR2A, ANGPT4, SLC2A8, C11orf16, CD5L, GRPR, PIK3R4, OR1F2P, SYPL1, EDA2R, SLC5A5, OR2H1, OPRL1, DNAJC16, MC3R, IPO9, IFRD2, CPS1-IT1, ODAD2, FLJ20712, GPATCH4, NUP85,
DIPK2B, NDUFA2, DMWD, RXFP3, MYCBP, FAM66D, BIN3-IT1, RPL41, CRY2, TLE1, KDELR2, CNOT1, FSCN3, SMURF1, LOC100287483, MC5R, EXOSC7, SSX3, THRB, SCRN1, INE1, PKD2L1, OR2C1, CHRNA10, ZNF510,
RAB3D, POLR2I, TNK2, SH2D4A, GFOD2, TIAM1, BIRC5, NCBP3, SIGMAR1, PGRMC1, GK2, NOSIP, LOC100131510, ZBTB5, SLC30A3, KIR2DL1, MIF, KMT2D, COG4, CEACAM4, CRYGD, CAPN10, CEACAM21, CCDC7, ZNF197
